Organism: Homo sapiens
Source: BioGRID ORCS
Library: GECKO v2 (CRISPRn, knockout, Cas9)
Format: Pool, negative selection
Genes scored: 17627
Analysis: CERES
Hit criterion: Score.2 (FDR) < 0.05
Study: Aguirre AJ (2016), PMID 27260156

Hits (2137):
NOP16, CDC23, UBE2I, RPL3, RPS19, SMU1, POLR2D, PRPF19, BUD31, BRF1, KPNB1, CCNA2, ATP6V0C, PES1, RPL9, CTDP1, RPLP0, POLR2C, RPL32, SFPQ, SF3B1, PSMB5, GAPDH, CDC16, NUTF2,
MYC, SNRPD1, POLR3A, LONP1, AFG2A, EIF2B2, WDR82, UBL5, RPL13A, RFC5, PSMA6, ASH2L, PTPMT1, SPC24, DHX15, SNRPC, HARS1, HNRNPU, LSM11, PLK1, GMPPB, RMP64, PPP4C, RPL38, PHB1,
CCT4, PCNA, PMPCA, VPS28, DNM2, DDX41, PRPF38B, DHDDS, GEMIN5, RPL18, LSM2, POLR3H, EIF3D, CPSF2, RAN, ALDOA, FBL, RACK1, TRAPPC1, XAB2, RPS20, EIF3I, RPL30, MAD2L1, DARS1,
SNRPF, RPS28, NAA30, SCD, RPL23, RBM39, IMP4, SF1, NFS1, RPL34, ISG20L2, PRPF8, DDX21, NELFB, NUP93, IPO13, POLR1H, ECD, SART3, NDOR1, CHEK1, SF3B5, POLR2E, TCP1, HEATR1,
CIAO2B, RAB10, GTF3C4, SF3B4, HSPA8, HINFP, ATP2A2, AFM, POLR1E, INTS9, SNRNP25, RPL37A, RPL12, EIF1, SRSF1, RBX1, CRCP, PHB2, COPA, RNPS1, DUT, LSM7, VCP, YARS1, PSMB4,
SEC61A1, DDX49, FNTB, RPL26, ISY1, PSMA5, RTCB, MRPS21, DBR1, TICRR, DTYMK, RPS11, VARS1, CCT8, LARS2, RPL36, RPL8, WDR33, BIRC5, CDC20, PSMB3, PSMB1, PPP2CA, TRMT112, SMC2,
EIF2B5, ANAPC4, BARD1, PSMB7, TBL3, PPAN, RPS5, FARSA, MED8, CHMP7, SNRPA1, VPS25, HAUS1, RBBP6, TUBGCP4, CPSF3, NOP58, BCAS2, PABPN1, INTS6, FARSB, CHMP6, TUBG1, UPF1, TRMT5,
GAR1, EIF2S1, TONSL, RPL7, NOP2, CENPW, CHMP2A, NUP85, TRAPPC8, ARL2, SYMPK, PTPN23, NPAT, TOMM22, CDC45, TAF1B, INTS8, GINS4, WDR74, CHAF1B, SMC4, U2AF1, NCAPG, EIF6, EIF4E,
CCT2, SNAP23, UFD1, RUVBL1, OSGEP, SCAP, NEDD8, PAK1IP1, SRSF7, RPL24, RPL6, IARS1, POLR3B, NLE1, SNUPN, URB1, MARS2, POLE2, POLR2L, TSEN54, PSMD8, MAX, RCC1, PRIM1, COPE,
GTPBP4, ABT1, RPA2, SKP1, COPB2, HAUS3, GPN3, PSMD14, NOP56, NAA20, SMC6, ORC6, NRF1, MRPL18, CSNK1A1, EIF2B4, QARS1, DCAF13, RNMT, TOP2A, ARIH1, GFM1, CENPL, TPX2, UBA52,
ELP6, RPL11, ARFRP1, RSL1D1, NAE1, WDR55, MRPL53, NFYC, SNRPG, RPS13, AP2S1, KAT8, RPA1, HYOU1, WDR3, CMPK1, WDR70, UBE2M, RPL37, GBGT1, RAE1, ANAPC2, NIFK, GNL2, VMA22,
GFER, TUT1, VMA12, TP53RK, PDCD2, TMA16, RPF2, NUS1, DDX20, ZFP82, RRP9, DHX8, POLR2K, PKMYT1, LSM8, EXOSC10, RPL19, SSU72, SRSF2, RBM25, TSR1, WDR12, NAA25, ERH, RSL24D1,
RPS10, TBP, PSMC4, MED30, SHQ1, GPX4, SBNO1, IARS2, PPP1R10, PTMA, DHPS, CTAGE8, ACTR6, RPL7A, POLR3E, SF3A3, ERCC3, GLE1, POLR3K, WDHD1, PSMD1, SS18L2, SNU13, WDR43, HJURP,
DHX33, RPL27, RFC4, LSM4, RPL7L1, THAP1, GINS3, CENPM, RPS23, PSMD12, POLR1B, SRP54, HNRNPC, BRD4, POLD3, RANGAP1, SNAPC2, SPDL1, MCM5, MED21, GTF2A2, EFL1, NCBP1, MRPL39, COG4,
NOL6, GINS1, BRAT1, EIF5, SRSF3, LARS1, INTS13, RMP24, CIAO1, THOC3, RPL13, EXOSC6, CDCA8, RFC3, RPL31, RBBP4, ATP6V1H, CDC7, CAPZB, GTF3C1, PPP1CB, POLR1C, FDX2, RPA3, DONSON,
SRP9, PABPC1, PUF60, MCM6, MAK16, YY1, ALG2, ATP5F1A, RPS18, DIMT1, U2AF2, NMD3, PSMA3, HSPA5, PSMD7, NSMCE1, RIOK1, RPS15A, SNW1, SUMO2, CEP97, UTP18, INTS2, RPP14, GUK1,
PSMC3, TINF2, RBM14, PCBP2, SACM1L, HSPE1-MOB4, SPATA31A7, PCID2, STX18, RPL18A, PSMA7, ATP6V0D1, USPL1, ATP5PB, GNB1L, NVL, PPWD1, RPP38, AK6, UTP20, COPS4, ROMO1, DHX9, SYS1, SPC25,
ARMC7, SPOUT1, CLEC18C, PRPF4, TXNL4A, TNFRSF13C, UBA3, KNL1, TUBB4B, TUBE1, HAUS4, SUPV3L1, SKA1, E4F1, ELP3, EEF2, WASF2, PSMD2, BRF2, GGPS1, EXOSC2, MCM3AP, DMAP1, KIF18A, GET3,
PFDN2, NIP7, MRPL57, EBNA1BP2, NOB1, COPS6, PTPA, EIF3G, NEDD1, PFDN5, EXOSC8, NUDT21, DDX24, DAD1, RPS16, KIF23, ZCCHC9, DET1, TTF1, BUB3, SNRNP35, MRPL38, EXOC7, SNF8, ACTR2,
RABGGTB, IMP3, NOP10, PPP1R12A, NSMCE3, SOD2, POLR2B, SOD1, RPS24, PHAX, PRPF6, XPO5, TRIAP1, VPS33A, SNRPD3, GOLGA8N, SLC7A6OS, CDC27, TBC1D3F, RPL4, NDC80, MCM7, RNASEK, NOL8, AIRIM,
GPN2, WDR73, ECT2, INTS15, SNRNP27, EIF3B, SDAD1, DDX39B, SARS1, LIN37, PGS1, ACTR3, EIF3A, TAMM41, VPS13D, PCBP1, MCM4, SUPT16H, GRPEL1, PELO, CFAP298, UBA5, RPS8, KIF11, TEDC2,
DNLZ, RPS15, RPL35A, ESPL1, INTS10, RRM2, ELP5, PHF12, CSNK2B, ORC1, TUBB, NPLOC4, KARS1, WDR18, POLR2I, SUPT6H, RPS29, WDR59, HNRNPL, RAD51, PRELID3B, MIS12, GOSR2, GNL3, WDR77,
RPAP2, RBM17, TRAPPC3, RPL27A, TAF8, XRCC6, NARS2, TOMM20, NSF, TSG101, AURKB, SEH1L, UTP4, ACO2, CSTF1, ACTL6A, ICE1, SSRP1, DDX46, RPS27, TEDC1, PRMT1, HSPE1, PSMG4, RPL15,
RAD9A, CTCF, RRP36, ZBTB17, SLC25A26, RPL14, GPS1, RUVBL2, USP39, TRAIP, MED9, CENPE, PDCD11, ENO1, EIF2B1, PSMC5, LETM1, THG1L, PRPF38A, FTSJ3, CEBPZ, HNRNPM, GTF2H3, FXN, DDX27,
COPS3, SF3A2, ARPC4, PSMC6, MED11, CABIN1, SMC5, TUBGCP6, CFAP20, CHORDC1, NIPBL, MRPL10, PCF11, MED6, SPCS3, POLD2, DDX10, TIMM23, COASY, ATP5ME, NOM1, NELFCD, PPP6C, YARS2, NAA50,
POLR1F, NUP153, HSCB, METTL14, DDX5, DROSHA, TTI2, RPP21, CDK9, POLR2A, GTF2E2, AGAP6, HAUS8, MIS18A, CTU1, HMGCS1, PSMC2, TUBGCP3, DDX56, SASS6, EXOSC4, SRSF11, GTF3C3, MFAP1, KCTD10,
PFDN6, RRP15, CNOT3, RPF1, RIC1, MTOR, PPIL2, HNRNPK, MRPS24, GTF3C5, LRR1, TPT1, EXOSC5, SUDS3, CDK12, GRWD1, PGAM1, CHERP, GTF2B, ANAPC5, GRHL2, ATP5F1B, SNRNP40, NOC4L, UTP3,
RPL35, POTEG, MASTL, SMC3, EXOC8, MYBBP1A, DPAGT1, YKT6, SRSF10, ST20-MTHFS, SMARCA5, WDR75, HYCC2, PPP1R15B, PPP2R3C, MRPL40, GINS2, PDRG1, CINP, RBM8A, NHLRC2, EIF4A1, HDAC3, LTV1, NUMA1,
PWP2, MRPS6, VRK1, RPAIN, PSTK, SON, WDR7, NUP133, NAA38, PSMA4, MIOS, STXBP3, STX4, IL1B, RPS21, DDX55, VMP1, MCM2, VARS2, SF3A1, POLR2G, BANF1, NUP35, UBR4, UROD,
CMTR1, DHX36, ETF1, POLRMT, PPIL4, RPS25, ATP1A1, NGDN, METTL1, PRPF39, TTC27, TRAPPC4, PRPF31, DNAJA3, UBE2C, TARS2, CSTF3, RPS26, ANAPC10, INCENP, CRNKL1, RPS3, SLC25A28, DDB1, MRPL36,
CENPN, CDIPT, NSA2, PSMD3, DDX59, ZNF407, SLC39A10, TXN, TNPO3, PNO1, CARS1, NUCLEOLIN, RTF2, PSMB2, UBE2N, KANSL2, ISCA2, ALG11, MRPL47, RPLP1, POP5, MAT2A, EXOSC7, SNRPB, PREB,
TBCC, SF3B2, LTO1, NCAPH, CDC5L, RNGTT, NUBP1, ARCN1, MED31, MRPL34, SEC61G, ELP1, DPH3, SFSWAP, H4C15, MRPL54, XRCC5, DCTN5, MSTO1, STIL, ATP6V0B, NUP62, ATP5PO, CIAO3, ELL,
YJU2B, SRP72, STRAP, NARS1, RRM1, TANGO6, MED17, PSMD4, NUF2, RPS14, RPLP2, MRPS18A, MEPCE, TEFM, ATP5MF-PTCD1, THOC1, WDR25, MED4, DHX38, VPS72, WDR24, EP400, EIF2B3, FKBPL, CPSF4,
TCF7L2, EWSR1, PNKP, NUP155, MYBL2, DAP3, ELOC, TSEN2, RRP1, RPS7, RPL29, HYPK, SRP19, WARS2, TIMM10, TRIR, DYNC1H1, GEMIN4, FCF1, RPL23A, PFN1, RTEL1, TIMM29, TAF13, POLE,
PISD, MCM3, DDX42, TMED2, BDP1, ATG9A, AURKA, SNAPC5, AGAP5, MRPS12, EMC6, ANAPC11, PSMC1, POLD1, NDC1, KLF5, EIF4G1, RRS1, MRPL42, PPP1R2, RPL17, RARS2, INTS3, DCTN6, MZT1,
SARS2, HSPA9, POLR2H, ACTR10, TUBD1, CDT1, RMI1, SSB, PPIL1, KTI12, BORA, PSMD6, ELP2, RBM42, ATP6V1G1, VHL, TRNT1, TRAPPC11, ARPC3, VPS54, TMEM258, MAU2, NAPA, CDK1, TADA3,
EIF5A, AAMP, EXOSC9, SAP30BP, ABCE1, SEM1, MRPL21, SLC25A3, FIP1L1, USP5, EXOSC1, BMS1, COG3, ZPR1, ATP2B1, NBAS, ARL1, STT3A, SNRNP200, NUP88, COPB1, UBA2, LIN52, PSMB6, SNAPC3,
NMT1, EIF4A3, SNRNP70, GEMIN2, OIP5, NOL12, NXF1, DBF4, UTP25, TWNK, EPRS1, HEMK2, SMNDC1, ZBTB7A, CDC37, COG1, CCDC12, CCNH, UTP15, RPRD2, DIS3, PYROXD1, METTL16, SGO1, RABGGTA,
PKM, POLR3C, FDXR, MRPS30, RBM14-RBM4, TSEN34, PCDHGA4, PMPCB, AHCTF1, YEATS4, MRPS28, RFC2, KANSL1, FOXA1, SEC61B, POLR2F, NRDE2, KANSL3, THAP12, DDOST, SKA3, PRPF40A, POP7, CDIN1, HEATR3,
AASDHPPT, MRPS16, DENR, FDPS, DCPS, PA2G4, CPSF6, MFN2, LSM3, ELOB, GTF2H2C, MDN1, RPUSD4, H2AC20, VEZT, SEC13, ATP6V1A, MRPL12, NOP14, DOLK, KAT5, MED19, ELOA3BP, SENP6, NSMCE2,
DCTN3, MED20, KDM8, SAMD4B, DTL, MRPL23, LRPPRC, MED7, RPN2, PSMG3, MRPS23, SETD1A, MED23, MRPL44, PAXIP1, GET4, TOMM70, VPS51, MRPS11, PRELID1, PPRC1, SRRT, TOE1, FURIN, VPS45,
PAM16, MTG2, TPI1, SGF29, RBBP5, FAU, TRIM37, NFYB, CLP1, ABCF1, GPHRA, RPS12, CTNNBL1, TRMT61A, EMC1, ZMAT5, BUB1B, H2AC13, PRC1, MRPS14, IK, DYNC1I2, DYNLRB1, TAF12, HMGCR,
SRPRA, ALG1, CWC22, ZNHIT2, CDK2, ANAPC15, UFM1, REV3L, CENPC, CDH1, NUP107, RABIF, HSP90B1, PSMA1, EIF3E, EXOSC3, TAF1C, IGF1R, SF3B3, ZZZ3, GEMIN6, CENPA, EFTUD2, UFC1, GSPT1,
MRPS18C, MRTO4, ARGLU1, BYSL, PHF5A, TARDBP, CACTIN, DDX18, METTL3, RAD21, TRMT6, THAP11, GPR61, WDR83, CKAP5, FAM124B, MRPL3, DDX47, IDH3A, EIF5B, UBE3D, UBTF, SCFD1, SNIP1, SRSF6,
AARS1, RTF1, PIGW, NOP9, TAF5, MRGBP, COG2, SRRM2, NOL9, CCT5, SRCAP, YJU2, KIRREL2, TOMM40, XRN1, ATP6V1B2, CENATAC, ELAVL1, RRAGC, CEP57, RPL28, HNRNPH1, CENPK, MED15, SOX9,
RPL5, UNC50, SF3B6, DHFR, VPS29, PPP4R2, NDE1, CERS1, ANKLE2, MRPL4, NCAPG2, GPATCH4, BET1, AFG2B, QRSL1, CYFIP1, TELO2, STIP1, OSBP, PEDS1, UQCRC1, GLMN, ZBTB35, CEP85, TEX10,
PIK3C3, FEN1, PRPF3, RPL10A, CPSF1, KIF14, MRPS25, MARS1, GADD45GIP1, NCKAP1, DNAJC8, H4C11, CRKL, CDC123, ZNF830, CCT3, SNRPD2, RTRAF, TFAM, PIGS, DCTN2, MRPS2, WDR46, GARS1, DDX52,
MTREX, AHCY, RRAGA, CAMLG, CAB39, NELFA, VPS4A, RBM22, MRPS10, HMGA1, NOC2L, NSUN4, DNTTIP2, ADO, RPS17, DHX16, BRCA1, ALG14, DNAJC17, DPH6, CCDC59, WARS1, DNAAF10, CUL2, METAP1,
SMG7, PCYT1A, TCOF1, COPG1, IRS1, ACTR1A, SOHLH2, MRPL28, AHCYL1, TMX2, NDUFA13, EIF3F, ZSWIM8, INTS4, MRPS34, ARID5B, MRPS31, ATP13A1, ELOF1, CIT, SMN2, SLC39A7, FASN, HID1, CENPH,
ENY2, SLC3A2, PPA2, NUP54, RARS1, COPS5, PRMT5, ATP5PD, COPS8, THOC7, UNC119, ZNF84, PLRG1, PTDSS1, SLC7A5, PPP1R8, SETD2, ORC5, SUPT4H1, H3-3B, MLX, CTU2, MRPS7, MRPL41, SLC7A1,
ATF4, TBCD, ACTB, NUP43, POLR2J, THAP7, TMA7, YEATS2, TLCD3B, ATR, TAF5L, POLR2J3, SIN3A, CWF19L2, WBP11, CCT6A, KRR1, THOC5, NASP, RPN1, GABPA, MED10, EIF4G2, EEF1G, EIF3M,
RPS6, MTG1, SKA2, MRPL33, HUS1, MBTPS1, NHP2, TUBA1B, RRP7A, ARPC2, NCBP2, NPIPA5, NDUFB10, GTF3C2, MRPL19, RPL17-C18orf32, TRNAU1AP, MED26, MRPL17, MNAT1, PMF1, ADAT3, HSPA13, TIPIN, TRAPPC5,
INO80B, ZNF721, ELAC2, COL6A1, ADPRS, CDC73, MMS22L, REX1BD, SP2, FOXD4L4, TIMM44, KIN, COQ2, SP1, COA5, FSAF1, NR2C2AP, ACSL3, PNN, SMARCB1, CWC25, KCMF1, NDUFS5, CSE1L, SBDS,
COA7, HAUS5, GTF3C6, COX6C, AP2M1, H3C14, XRN2, CUL1, ZNG1E, PPP2R1A, GMPS, EIF3K, SRP68, CEP192, RBM18, NDUFAB1, ZNF665, CARS2, UFSP2, ERAL1, MTRNR2L1, NUTM2A, MRPL22, DNAJC11, AFG3L2,
RPS2, POLR1D, H2AC12, RPSA, ATP5F1D, CHD4, BANP, MDC1, IST1, SNRNP48, STX5, WRAP53, UBOX5, BCL2L2-PABPN1, NUDCD3, HNRNPF, SIN3B, HECTD1, LCE1A, TBCA, NOL10, DIDO1, NSMCE4A, LINC03124, MRPS18B,
DUSP12, DNAJB6, RPS9, RBSN, MTIF2, IPO11, PPARG, TMEM41B, NUP160, COQ4, MARCHF5, SAP130, ZCCHC7, H3C13, SYVN1, ACTR8, CUL3, CHD8, MED27, STRIP1, SUGP1, GET1, COPS2, MRPL46, NAF1,
DSN1, RHEB, MBTD1, SREBF1, AKIRIN2, MRPL9, CNPY2, TTI1, INTS1, GTF2H4, SCARF2, PSMA2, DDX51, PCDHA1, RPTOR, PSMG1, USP7, TIMM22, DDX54, CLTC, DNAJC21, NEMF, MYL12B, CCNK, EAPP,
MOCS3, PARS2, MED29, SNAPC4, STPG3, TFRC, HAUS2, PRP4K, NAA15, URB2, NRBP1, MNT, EIF3L, PDE4DIP, SDF2, RPS19BP1, NUBP2, HTRA2, TAF1A, TTC4, CFL1, NAPG, FDX1, OR4F16, DPH1,
FARS2, ZNF335, TPR, RAB6A, DDX17, STK40, TIMM50, ZMAT2, UPK1A, GRAP, NCAPD3, FMC1-LUC7L2, SAE1, COX15, MRPL27, CALHM2, CCNC, SPG21, GTF2A1, EEFSEC, BRI3, SMG5, TRUB2, PPP1R35, PMF1-BGLAP,
NDUFB9, SRRM1, CCDC86, MED28, SAP18, NUFIP1, ATP6V1E1, TSLIG1, MPZL2, KMT2A, PTTG1, TICAM2, SPAG5, GBF1, HNRNPA2B1, CMTR2, XPO1, RND2, MAD2L2, VPS53, SART1, ZFR, GGT1, NDUFAF3, ACTG1,
PAPOLA, RB1CC1, APC, U2SURP, RIF1, SNRPE, ESS2, BRAF, DHX35, LPO, ISYNA1, MTA2, MRPS22, AGPAT2, SCO2, MARK2, MCMBP, OGDH, EED, LAMTOR3, MPV17L2, SEMA6B, MALSU1, CCND1, PFDN1,
UQCRQ, RACGAP1, PLA2G1B, DCTN4, RFK, IPO5, TOPBP1, CDAN1, METTL17, METAP2, SEC62, PLGLB1, HS6ST1, FLCN, BAP1, DICER1, LAMTOR5, EIF3H, PLEKHG2, LSM10, RAB6C, TAF3, EPX, TPRKB, HARS2,
ELP4, EIF3J, GATAD2A, NSL1, NDUFS8, MRE11, PDAP1, SDHC, ANKRD20A1, HGS, SPDYE2B, BLM, TKT, POLR1A, TLE2, NPY4R, ATAD3A, SPRTN, KRTAP5-11, TARS1, TOP3A, FAM91A1, CDK11A, SIPA1, SIVA1,
GJB2, CHCHD4, IDI1, PRR34, NETO2, LGALS9B, ISCU, TLN1, RNF4, RAB43, WDR4, HMGB1, EEF1B2, ATPAF2, SRP14, ZNHIT6, METTL5, FOXD4L1, SREK1, PTCD3, DGCR8, CHMP3, PNPT1, RNF25, CA5A,
UBE2L3, TIMM13, BOP1, KRT18, MRPL49, CCDC51, XRCC2, NOL11, SACK1H, TFB2M, GGTLC2, TADA1, USP14, CALM3, LAMTOR2, NIBAN2, CEP43, DLD, ILK, NOTCH2NLA, TADA2B, DNAJB12, GP1BB, PIK3R2, UBE2J2,
PRORP, WEE1, PCYT2, NOPCHAP1, SRPRB, FTL, NDUFB4, SMG6, KPNA2, MED1, LSM6, RPP40, TSLIG2, CDC6, LUC7L3, SMARCD1, DCLRE1B, LIG4, PPM1G, TRIP13, NUDT16L1, ATG14, H2AZ1, CCT7, DENND3,
TUBGCP5, RUMY1, ACACA, GATA6, LCN12, ALYREF, NR2F2, LENG8, SLU7, ANKRD52, SDE2, RPS3A, MRPL20, ATP6V1C1, MED22, EARS2, NUDC, APRT, LENG1, COX5A, SRRD, GCN1, SGCA, EFNA3, TOP1MT,
ATL2, GALR3, KMT5B, TAF11, EPS8L2, MAPK1, RCL1, KHDRBS1, RNF19A, PSMD11, MRPL30, USE1, NFYA, DDX6, XRCC3, RNF20, HSP90AB1, OGFR, HSPA14, COX17, HSPD1, TSLIG3B, MZF1, CLCNKA, SNAPIN,
ATP5PF, PGD, SSH3, RCOR2, ATXN7L3, KCNA10, TRA2B, CEP152, SAMM50, SORT1, UBB, KRTAP9-2, PRAMEF14, TTK, ZNF574, PPP1R7, TAF10, TRIB1, DDX28, REXO1, MYLIP, ING3, MTERF4, CEP350, PIGB,
NOLC1, NFRKB, ICE2, TMEM242, NDUFV1, TIMELESS, LTB4R, SH2B1, LCOR, ANKRD17, TLCD1, HASPIN, YRDC, RBM47, ACTRT3, CAD, CKAP2L, ZC3H4, MTRNR2L3, LIN54, NPM1, PSME3, ZNF705G, EIF2S2, GTF3A,
POLE4, EMSY, MRPL13, CRBN, INTS5, ERCC2, CUEDC1, YPEL5, TRIM6-TRIM34, GOLGA2, NELFE, TUBG2, SCYL1, LRRC2, YWHAE, PTK2, INTS11, CCAR1, B3GAT3, YAE1, SEC63, POLR3D, MATR3, RFT1, UFL1,
CYB5R4, MRPL52, TRMT10C, POLG, UBE2S, ZNF628, ERBB4, C11orf58, PLK4, ATP5MG, PDCD2L, TCEA2, CARD14, CEP295, DOT1L, TMEM59L, RAC1, TSR3, DGCR6, EIF1AD, CCSER1, NBPF11, NUBPL, IPO7, CRLS1,
POLE3, MED16, CFLAR, VPS35, POP1, SYT15, POTEF, NOP53, HIKESHI, COX10, IPO9, PMM2, BCL2L1, TAF7, SRFBP1, DNM1L, AARS2, P2RX7, TMEM53, COX4I1, OXA1L, MTERF3, ZNF808, PCDHA8, RETREG3,
SLMAP, DDX23, AP3B1, MTX2, PIGM, EXOC3, HMGN2, RSBN1L, SLIRP, FBP1, TFIP11, PTPN11, DYRK1A, TRIM28, DARS2, CARM1, COG8, SUPT5H, ST20, MIB2, TRIM74, ADSL, CYP4B1, DIRAS3, YBX1,
ZNF676, EGFR, HOXC9, CKS2, ARHGAP11A, PRDM12, PTPRM, PTBP1, GLMP, DPH5, MYO1E, C17orf58, HIRA, DDA1, PROCA1, IMPDH2, SEBOX, BORCS8, PPY, OXCT2, HAPSTR1, GGTLC1, RIMBP3C, RBFA, ATG10,
SNAP29, SPRR2B, PDCL3, POLG2, DNAJC2, MTO1, INTS12, TSFM, ASF1B, CASR, MRPL43, POLR1G, TSSK2, PALB2, KRT28, FADS1, GNAT1, SNRPA, AATF, CHAF1A, SAMD12, CCNP, GTF2E1, TFAP2B, PLPP1,
HSD11B1L, CDCA5, TXNL4B, PGLYRP1, RAB1B, TNPO1, FNBP4, HOXD13, PPIE, FUT8, RCC1L, GATB, ZNF778, TRMT10A, CYCS, FAM86B2, GATC, RIOK2, HNRNPD, SPACA3, NRG2, EPOP, FGFR1OP2, MRPL45, PRDX1,
ADAMTSL4, ARID5A, UNC45A, CLDN9, DNASE2, TAF6L, MYCBPAP, OLA1, HOXB6, STXBP1, RTKN2, MDM2, GMFG, CHRM1, GEMIN7, TTC28, CNOT2, MRPL50, EHBP1L1, SLC16A11, FANCM, P2RX2, GIPR, HECTD3, RAD50,
POLR3F, MED24, FAM174C, PPARA, RRP12, USP36, ZNF396, ST3GAL1, VCL, FBP2, C1D, PEX12, PWP1, TMEM11, ZRANB2, RPE, RGP1, MED25, PRRC2A, CXCL17, ZBTB39, AMIGO1, ATP5MGL, ANKHD1-EIF4EBP3, SYNPO2L,
TMEM38A, MSL2, ADAMTS7, IMMT, BCLAF1, BCS1L, PPP1R13L, MGAT2, N4BP2, DPP3, NFE2L2, LTB4R2, PIK3CA, H1-10, STT3B, TBKBP1, PCNX3, IL12RB1, PMVK, RXRA, BCCIP, LYZL6, COMMD3, COA3, PITRM1,
ZNF148, WASL, MECOM, ITGAV, KBTBD2, STARD4, CLASRP, RANBP1, GRB2, ZDHHC8, C1QBP, CTSK, MAPK15, TAF1D, CALR3, ARSA, DLX3, RICTOR, UBE2K, ALG6, MRM1, KRTAP10-6, MTHFD1, NDUFAF7, SURF1,
TRAPPC9, POLD4, KLK12, SAFB, VPS26C, GGA3, CCDC169, RASD1, SIRT4, MIEN1, BICDL2, SPNS1, CLPB, SPTSSA, SLC1A5, PPAT, UQCRH, AMIGO3, ARF1, C8orf33, STN1, MMS19, DUOXA1, STOML2, MRPL16,
VPS16, PRPH2, PFAS, NDUFS2, SUCLG1, DPY30, SYNCRIP, RSPH6A, NOC3L, GNA14, AGO1, SURF6, KLHL38, MESD, NR1H3, FPGS, ISL2, SUPT7L, P2RY1, SPATS1, CHCHD10, EMC2, MMP24, RPS27A, MRPL48,
TMEM106A, H2AC7, MST1, ZNF575, TIMMDC1, USP18, CISD3, SNAPC1, CILP2, E2F3, SP3, LIAS, RIOK3, GOLGA6L9, MVK, INO80C, USP17L13, RHPN1, MAP2K3, MBD3, LIG1, PUM1, INSL3, PCK2, USB1,
ZNF644, YME1L1, UAP1, CCNL2, REC8, TAMALIN, TM2D2, RPAP1, LRP3, USP37, TTYH1, RFC1, EFR3A, EFNA2, RFNG, QTRT1, MIMS1, TFPT, PUSL1, ZNF217, MAP3K7CL, KAT7, TRRAP, CTDSP1, CLEC11A,
ANAPC1, OPRK1, RTTN, RAB3A, KMT2B, PIAS1, MRPL58, CHMP4B, CCDC117, C19orf53, MATCAP1, CAP1

Screen: Cell-essential genes in HT-29
The 33 cell line GeCKOv2 dataset from PMID:27260156 was re-analysed using the CERES method in PMID:29083409 and this CERES dataset was loaded into ORCS. To identify gene hits at an FDR < 0.05, ORCS estimated FDRs for the CERES GeCKOv2 dataset using customized gold-standard positive and negative sets of genes. The custom positive set included genes essential in at least 90% of cell lines in both the CERES Avana dataset (PMID:29083409) and the 10 cell lines included in Bertomeu et al. (PMID:29038160). The custom negative set included genes essential in zero cell lines from one of the two datasets and in <=10% of the other dataset. Genes scoring among the top 1,500 in >10% and at least two cell lines in either of the following three studies were further filtered from the negative set: PMID:27260156, PMID:27760321, PMID:28162770.
Cells: HT-29 (Colonic Adenocarcinoma Cell Line)
Setup: Timecourse, 21 Days
Phenotype: cell proliferation
